CPC006 VCAP 24H-BRD-K73319509-40.0
Homo sapiens, Enrichr library LINCS L1000 Chem Pert

Set type: genes differentially expressed after treatment with a drug or compound
Resource: https://clue.io/

Up-regulated or higher (32):
- MLEC (malectin)
- XK (X-linked Kx blood group antigen, Kell and VPS13A binding protein)
- IRF1 (interferon regulatory factor 1)
- STK38 (serine/threonine kinase 38)
- RAD50 (RAD50 double strand break repair protein)
- WASHC3 (WASH complex subunit 3)
- CDKN2A (cyclin dependent kinase inhibitor 2A)
- TANC2 (tetratricopeptide repeat, ankyrin repeat and coiled-coil containing 2)
- CFAP68 (cilia and flagella associated protein 68)
- MTA1 (metastasis associated 1)
- DTNA (dystrobrevin alpha)
- PRKCI (protein kinase C iota)
- CSK (C-terminal Src kinase)
- DSN1 (DSN1 component of MIS12 kinetochore complex)
- MTMR7 (myotubularin related protein 7)
- IL16 (interleukin 16)
- AKAP13 (A-kinase anchoring protein 13)
- NCR1 (natural cytotoxicity triggering receptor 1)
- MEIS3P1 (Meis homeobox 3 pseudogene 1)
- KCNJ5 (potassium inwardly rectifying channel subfamily J member 5)
- HAVCR1 (hepatitis A virus cellular receptor 1)
- MAP2K2 (mitogen-activated protein kinase kinase 2)
- NBR1 (NBR1 autophagy cargo receptor)
- ATP5MJ (ATP synthase membrane subunit j)
- KCNJ12 (potassium inwardly rectifying channel subfamily J member 12)
- NCK1 (NCK adaptor protein 1)
- PGAM1 (phosphoglycerate mutase 1)
- ARID4B (AT-rich interaction domain 4B)
- NCR3 (natural cytotoxicity triggering receptor 3)
- IREB2 (iron responsive element binding protein 2)
- MSX1 (msh homeobox 1)
- ARPC2 (actin related protein 2/3 complex subunit 2)

Down-regulated or lower (15):
- NPR2 (natriuretic peptide receptor 2)
- TMEM230 (transmembrane protein 230)
- ACO2 (aconitase 2)
- APMAP (adipocyte plasma membrane associated protein)
- SNTB2 (syntrophin beta 2)
- HLA-DRA (major histocompatibility complex, class II, DR alpha)
- ENPP1 (ectonucleotide pyrophosphatase/phosphodiesterase 1)
- ATF7IP (activating transcription factor 7 interacting protein)
- BAHD1 (bromo adjacent homology domain containing 1)
- DDX60 (DExD/H-box helicase 60)
- CEP135 (centrosomal protein 135)
- ADRB3 (adrenoceptor beta 3)
- CDC14B (cell division cycle 14B)
- SEC22B (SEC22 homolog B, vesicle trafficking protein)
- PODNL1 (podocan like 1)
